Organism: Homo sapiens
Source: Harmonizome dataset LINCS L1000 CMAP CRISPR Knockout Consensus Signatures
Set type: gene perturbation
Association: gene-gene associations by differential expression of gene A following perturbation of gene B
Measurement: gene expression by L1000 assay

Increased expression (250):
TIMM22, IGFBP5, CSRP3, HMGB2, SERPINF1, CYP1B1, COG7, SERPINA1, TMT1A, SSBP2, RGS4, PKIA, GLUL, RPA3, KRT19, TMEM158, SRGN, LDB2, NUSAP1, WDR7, ITM2A, PLCB1, SDC2, PITX3, LYZ,
CKS2, RAMP1, PFDN4, MAD2L1, CDKN3, TRIB2, APOC2, SCRG1, DPYD, TMEM14B, C1orf54, NRGN, SERPINE2, CHI3L1, TLK2, PFN2, APOBEC3G, ADH5, ENO2, CNN3, HNMT, A2M, FABP5, NME5, APOB,
DEPP1, AHSG, MGP, IL17RB, SCN3A, LMO2, PLOD2, TSPAN6, MYBL1, CPM, ATP5MJ, PLEKHF2, BAG2, ZNF226, PTGER4, THOC7, MS4A6A, SNRPG, PTTG1, LAMTOR3, ANP32E, PRKCB, PTN, PRPS2, TPGS2,
LRIF1, C1orf174, F3, SERPINA3, ENY2, SNRPD1, TXNL1, NPL, SKP2, F13A1, PCLAF, FKBP1B, PSMA2, TSPAN7, IDO1, LIPT1, IGFBP1, CAPZA2, COMMD10, TNC, ITGAE, ANAPC10, MS4A4A, LY96, METTL5,
PLPP3, MAFB, BEX1, GNG10, ITGB3BP, NDP, ALDH7A1, PDCD10, EBAG9, CDC42EP3, CHN2, PLTP, TXNDC9, METAP1, SLC38A6, GBE1, TFPI, ANKRD49, FGL2, GDF15, GLIPR1, TMEM126B, RGS2, SMYD2, TNFSF10,
LARS1, RBM34, AKR1C3, LYRM2, OSBPL8, H2AZ1, RACGAP1, ADPRM, DNAJC15, PPP2R3C, OLFM1, PAK1IP1, NR2F2, ING3, SPTSSA, APOC3, APOH, PODXL, SLC15A2, SPON2, SDHD, MAPKAPK5, OCRL, PDGFC, GTF2A2,
SELENOF, PRDX4, MYT1L, SLA, HPRT1, SUMO3, RANBP1, MED28, ZNF277, ATP6V1C1, HHEX, ANPEP, GLUD2, LMO3, TIMM9, SNRNP27, GNA11, H2AC8, PSMD10, ARMCX6, MRPS30, UBE2E1, EPHA4, LSM5, TMEM223,
CEP15, MAOA, CPVL, RPRD1A, TMEM70, ISCA1, AFP, C1D, PCOLCE2, RRS1, RPS5, NUDT11, PTPRO, XPO7, DOK5, ADAT1, FAM3C, SERPIND1, ADK, CP, IFI44L, EXOSC9, SMAD4, H2BC5, TZMP1,
MAPK1, TMEM106B, MT1X, NEK2, ATP5MF, ANXA5, INTS12, RSL24D1, CCL18, FCGR2B, P2RX5, PLIN2, COX7B, COPS4, COMMD8, LRRC40, MYBPC1, PRC1, LCP2, RPL26L1, APOM, PDE2A, RBBP8, MECOM, TRMT2B,
TPRKB, RNF128, KCNJ8, AIMP1, PARM1, CLEC4A, ALB, DBF4, VSIG4, EEF1E1, PIR, CETN2, CMAHP, GALNT1, SLC1A3, KCTD12, ORM1, KRT23, SELENOT, IFIT1, GABRP, CENPX, SDHAF3, PLPPR1, LSM6

Decreased expression (250):
MAP7, LCN2, KLK10, QPCT, NVL, SCNN1A, SRC, RNF167, FOSB, KLK5, ADGRG6, BIK, KLK11, RRBP1, AZGP1, ABLIM1, SIK1, WIPI1, GSTP1, S100A7, CLIP2, MYO6, MVP, BMP4, RETREG1,
POLR2I, RASSF2, S100A12, CEACAM6, GAB2, KLK6, CDH17, DIPK1A, TUBA4A, ACADVL, MGLL, TPD52, CHST15, EPS8L2, FUT1, TNIP1, ATP10B, PDZD2, RIPK4, DHCR24, AKR1B10, RXYLT1, ANXA3, LIMCH1, DOCK9,
SEMA3C, TPM2, JUP, COL9A2, PDZK1IP1, FLRT3, NLRP2, PLXNB2, NEBL, INAVA, EXT1, CA2, AGR2, LAMB3, KLK8, CALML3, ALDH2, AMOTL2, FLII, FILIP1L, ECM1, PLPP2, KRT18, GATA6, PIEZO1,
BMP2, MTUS1, SYNPO, MAP7D1, DSG1, SLC12A2, ABCA8, DKK3, SLC35E2B, SHB, PPFIBP2, RAB11FIP1, SLC67A1, PLAAT3, POF1B, ZC3H12A, CRCT1, CSGALNACT1, WWC1, KLK7, MLPH, TACC2, MYRF, CXCL1, SPRR2B,
SLC18A1, ABCC3, AUTS2, PRSS8, HDLBP, PTPRE, DYNC1H1, IFRD2, MALL, AOPEP, HBB, CSK, CRISPLD2, ATF4, PXDN, ZDHHC11, GPR137B, MYBL2, CXCL5, ATF3, EFNA1, FAM171A1, PFKFB3, DPYSL3, SLC7A5,
CDR2L, TNFAIP3, NAV2, JPT2, MYO1E, MN1, EEF1A2, CLTB, MYO5C, EIF6, SORBS3, TUBB2B, DLX2, GOLGB1, SLAMF7, MYO1D, LEFTY1, TSPAN15, CALML5, STK10, ELF3, BST2, ARHGEF4, PTGIS, NSG1,
FEZ1, MYH10, PIEZO2, COL16A1, APOD, EPYC, PROCR, MYH9, ETFB, PRKD1, ZBED2, TNFRSF10B, FXYD5, SLC39A8, ALDOA, MICAL2, PPP1R13L, PACSIN2, L1CAM, ITIH5, CBS, PIP, LAMC2, HBEGF, CLIC5,
LGALS3BP, EPB41L3, COMP, CDA, DHRS3, CLCA2, TMPRSS11E, SPATA20, ETS2, BTBD3, LRRC15, PSMD2, TPCN1, SDC1, AEBP1, INHBA, NINL, PAPSS2, CEACAM5, EDN1, AREG, SHTN1, SLCO4A1, TGM1, FOXO1,
TALDO1, TRIM16, TFPI2, FPGS, TSPAN8, TRIP10, CLIC3, EIF4EBP1, MISP, EPB41L4B, RHCG, UNC13B, DDX42, PMM2, SLPI, COL10A1, FBLN2, MMP3, SLC38A1, SIRPA, PMEPA1, EIF5A, ALDH3B1, CDKN1A, AP1M2,
VNN1, UBR4, SPOCK2, PIK3CD, GREM1, TUFM, EPS8L1, SRPX, SEMA3B, MPRIP, BLNK, MARCHF6, PARVA, STUB1, IL36G, MCCC1, PRAME, LMCD1, GPX3, NDRG4, ECE1, TNS1, SPAG1, BCAR3, LIF

Set: CCN1
Link: https://ncbi.nlm.nih.gov/gene/3491
